# CPC007 A549 6H-k784-3187-10.0

Organism: Homo sapiens
Source: Enrichr library LINCS L1000 Chem Pert
Set type: genes differentially expressed after treatment with a drug or compound
Resource: https://clue.io/

Up-regulated or higher (112):
- ARHGEF3 (Rho guanine nucleotide exchange factor 3)
- HACD3 (3-hydroxyacyl-CoA dehydratase 3)
- DCTN2 (dynactin subunit 2)
- ZNF586 (zinc finger protein 586)
- FBXL12 (F-box and leucine rich repeat protein 12)
- CT62 (cancer/testis associated 62)
- HSD17B11 (hydroxysteroid 17-beta dehydrogenase 11)
- CACNG5 (calcium voltage-gated channel auxiliary subunit gamma 5)
- NUSAP1 (nucleolar and spindle associated protein 1)
- ANKRD10 (ankyrin repeat domain 10)
- ADCYAP1 (adenylate cyclase activating polypeptide 1)
- PTK2B (protein tyrosine kinase 2 beta)
- IRS4 (insulin receptor substrate 4)
- C2CD5 (C2 calcium dependent domain containing 5)
- ZXDB (zinc finger X-linked duplicated B)
- C5 (complement C5)
- SLC25A46 (solute carrier family 25 member 46)
- CHRM3 (cholinergic receptor muscarinic 3)
- EDA (ectodysplasin A)
- DPM2 (dolichyl-phosphate mannosyltransferase subunit 2, regulatory)
- DGCR11 (DiGeorge syndrome critical region gene 11)
- CLDN7 (claudin 7)
- BBS4 (Bardet-Biedl syndrome 4)
- HADH (hydroxyacyl-CoA dehydrogenase)
- POU5F1P4 (POU class 5 homeobox 1 pseudogene 4)
- EIF1AX (eukaryotic translation initiation factor 1A X-linked)
- SORBS3 (sorbin and SH3 domain containing 3)
- CBLL1 (Cbl proto-oncogene like 1)
- TAF1A (TATA-box binding protein associated factor, RNA polymerase I subunit A)
- CFH (complement factor H)
- MMP1 (matrix metallopeptidase 1)
- C6orf62 (chromosome 6 open reading frame 62)
- NOS3 (nitric oxide synthase 3)
- AP2S1 (adaptor related protein complex 2 subunit sigma 1)
- KCNK10 (potassium two pore domain channel subfamily K member 10)
- CAPN10 (calpain 10)
- FBXW10B (F-box and WD repeat domain containing 10B)
- COPZ2 (coat protein complex I subunit zeta 2)
- TRIM13 (tripartite motif containing 13)
- GLUL (glutamate-ammonia ligase)
- LGMN (legumain)
- STIMATE (STIM activating enhancer)
- ATP2B2 (ATPase plasma membrane Ca2+ transporting 2)
- XK (X-linked Kx blood group antigen, Kell and VPS13A binding protein)
- SMYD3 (SET and MYND domain containing 3)
- AK2 (adenylate kinase 2)
- IGHM (immunoglobulin heavy constant mu)
- HLF (HLF transcription factor, PAR bZIP family member)
- ZC3H7B (zinc finger CCCH-type containing 7B)
- ALPG (alkaline phosphatase, germ cell)
- MPC2 (mitochondrial pyruvate carrier 2)
- MELK (maternal embryonic leucine zipper kinase)
- CSTF2T (cleavage stimulation factor subunit 2 tau variant)
- GPR107 (G protein-coupled receptor 107)
- CACNG4 (calcium voltage-gated channel auxiliary subunit gamma 4)
- CNTN1 (contactin 1)
- CA14 (carbonic anhydrase 14)
- ABCD3 (ATP binding cassette subfamily D member 3)
- AKAP8L (A-kinase anchoring protein 8 like)
- REEP5 (receptor accessory protein 5)
- COL1A1 (collagen type I alpha 1 chain)
- REG1CP (regenerating family member 1 gamma, pseudogene)
- B9D2 (B9 domain containing 2)
- DR1 (down-regulator of transcription 1)
- CELA2A (chymotrypsin like elastase 2A)
- CD44 (CD44 molecule (IN blood group))
- SLC5A6 (solute carrier family 5 member 6)
- FSCN1 (fascin actin-bundling protein 1)
- DICER1 (dicer 1, ribonuclease III)
- RAD50 (RAD50 double strand break repair protein)
- HOMER2 (homer scaffold protein 2)
- KLHL21 (kelch like family member 21)
- GLP2R (glucagon like peptide 2 receptor)
- UTP14A (UTP14A small subunit processome component)
- KIRREL1 (kirre like nephrin family adhesion molecule 1)
- BAX (BCL2 associated X, apoptosis regulator)
- MPIG6B (megakaryocyte and platelet inhibitory receptor G6b)
- LAP3 (leucine aminopeptidase 3)
- GFAP (glial fibrillary acidic protein)
- MAIP1 (matrix AAA peptidase interacting protein 1)
- PROS1 (protein S)
- ABCA4 (ATP binding cassette subfamily A member 4)
- HSPH1 (heat shock protein family H (Hsp110) member 1)
- HLTF (helicase like transcription factor)
- CARMIL1 (capping protein regulator and myosin 1 linker 1)
- VWA7 (von Willebrand factor A domain containing 7)
- GTF2H3 (general transcription factor IIH subunit 3)
- ITGA4 (integrin subunit alpha 4)
- GRM4 (glutamate metabotropic receptor 4)
- CDH3 (cadherin 3)
- HNF4G (hepatocyte nuclear factor 4 gamma)
- ZXDC (ZXD family zinc finger C)
- GRIN2A (glutamate ionotropic receptor NMDA type subunit 2A)
- PKP3 (plakophilin 3)
- SIRT3 (sirtuin 3)
- HEMK1 (HemK methyltransferase 1, mitochondrial release factors N(5)-glutamine)
- GUCY1B1 (guanylate cyclase 1 soluble subunit beta 1)
- CACNA1D (calcium voltage-gated channel subunit alpha1 D)
- CYLD (CYLD lysine 63 deubiquitinase)
- ATXN10 (ataxin 10)
- GPC1 (glypican 1)
- BIRC2 (baculoviral IAP repeat containing 2)
- CAV2 (caveolin 2)
- KIAA0753 (KIAA0753)
- CCL25 (C-C motif chemokine ligand 25)
- BAG4 (BAG cochaperone 4)
- ASRGL1 (asparaginase and isoaspartyl peptidase 1)
- VIPAS39 (VPS33B interacting protein, apical-basolateral polarity regulator, spe-39 homolog)
- TLCD3A (TLC domain containing 3A)
- ABCA5 (ATP binding cassette subfamily A member 5)
- DUSP5 (dual specificity phosphatase 5)
- GNG5 (G protein subunit gamma 5)

Down-regulated or lower (83):
DLGAP1 JMJD7 IGFALS IL15 RXYLT1 TARBP1 ADAMTS7 ANKRD2 PPID KDELR2 TEAD3 ALDOA CLEC1B CACNA1I COG7 ABCD2 PRCP CD27 PRMT8 BCL6 TDRD3 PTPRF ARID3B ZNF10 IFT74
TMCO1 CYP27B1 AMPH CLUL1 RBCK1 RAB31 PPP1R7 SLF2 KIF14 HHLA1 PLSCR1 PTPN13 TMEM242 CLDN11 ID4 GTF2E2 C11orf71 LPGAT1 ATP8B2 FH CCDC59 ACSL1 BBLN DUSP1 GTF2E1
TAT GABRR2 KLK13 P2RY14 DTX2 GMDS IDH2 MBNL1 HAND2 EFHC1 NPAS2 CTSE ABCG1 CCNB2 XBP1 STAT5B ECPAS AHCYL2 ADCK2 NRIP3 KIAA0509 PCM1 WWC2 DEPDC5 ACRV1
CALM1 B4GALT7 MTCL1 DPF2 DOCK6 LYRM1 CALU C2
